# CAMK2G

Organism: Homo sapiens
Source: Enrichr library LINCS L1000 CRISPR KO Consensus Sigs
Set type: genes differentially expressed after knockdown, knockout, mutation or overexpression of the named gene
Resource: https://maayanlab.cloud/sigcom-lincs/#/Download

Up-regulated or higher (245):
ABCC1, ACACB, ACD, ACIN1, ACSL1, ACSL3, ADCY1, ADCY9, ADGRL2, AEBP1, AKAP8, ALDH1A1, ALDH7A1, ANOS1, AP3D1, ATP1A2, ATP2A2, ATRN, AURKB, AZGP1, AZU1, BAZ2A, BCHE, BST2, BTBD3,
C2CD5, CA2, CCL19, CD40, CD93, CDC42BPB, CDC7, CDH1, CFD, CFH, CHI3L1, CILP, COL16A1, COL9A2, CP, CPE, CPS1, CRYBG1, CRYBG3, CST3, CTNND1, CX3CL1, CXCL10, CXCL11, CXCL9,
DCXR, DHX15, DHX29, DMXL2, DNAJA3, DPYD, DYNC1LI2, ECHDC3, EGR1, ELANE, F5, FEM1B, FGL2, FLNA, FNBP1L, FOXG1, FRY, FXYD6, GALNT7, GAS1, GBP1, GNA11, GOLM1, GPX1, GPX3,
GRINA, GRP, GSTP1, HAUS7, HDAC6, HERC2, HK2, HLA-DMB, HLA-DQB1, HMG20B, HYOU1, IDH1, IDH3B, IDO1, IGSF3, IRAK3, IRS2, KIAA0930, KIF16B, KLK12, LAMC1, LAP3, LBP, LGALS3BP, LGR4,
LMNB1, LPL, LRP5, LSM7, MAFB, MAGOHB, MAT2A, MAZ, MCCC2, MEIS2, MFAP2, MGRN1, MINK1, MMP2, MSANTD2, MT1E, MTF2, MTHFD1, MTUS1, MYH11, MYO5C, NBEA, NCAPG2, NDUFB11, NES,
NETO2, NIPSNAP2, NIT1, NOTCH2NLA, NOVA1, NXN, ORC1, OSBPL10, OSBPL1A, OXCT1, PAFAH1B1, PBX3, PCCB, PDE10A, PDGFC, PDGFRL, PDXDC1, PDZD2, PEG10, PER2, PFAS, PHKA1, PLEKHM1, PLK1, PLN,
PLOD1, PLOD2, PLS3, PLXNA1, POLR2E, PPFIA1, PPL, PPP1R1A, PPP1R3C, PRDX2, PROM1, PRPF8, PRTN3, PSCA, PSRC1, PTBP1, PTPRK, QDPR, RABEP2, RBBP6, RBFOX2, RBPMS, RFNG, RGS12, RGS5,
RNF130, RRBP1, RSBN1, RTN1, RYR1, SAFB2, SCAND1, SCNN1A, SCPEP1, SCRIB, SETBP1, SFRP1, SHB, SIRPA, SIX1, SKP2, SLC27A3, SLC2A6, SLC35D1, SLC43A3, SLPI, SLTM, SMC1A, SNX5, SNX7,
SOCS1, SORBS3, SOX11, SPAG7, SRM, ST6GAL1, STUB1, SULT1A1, SYNM, TARDBP, TCF7L1, TCN1, TECR, TENT4A, TF, TFAP2C, THSD7A, TIA1, TIMELESS, TMSB15A, TMT1A, TNS3, TRIM14, TRIM22, TTC39A,
TTI1, TUBB6, TUBGCP3, TWIST1, TXLNA, U2AF2, UBA1, UBE3C, UBR4, USP48, VAV3, VPS72, VTCN1, WDR7, ZCCHC14, ZNF106, ZNF232, ZNF24, ZNF318, ZNF512B

Down-regulated or lower (247):
SELENOT, COL6A3, CLIC5, CPM, OAT, FLNB, ADAM10, ADD3, PTGES, CXCL1, MMP19, ADK, SLC37A4, CXCR4, KRT19, RIPK2, EPS8, SAT1, DKK1, RNF14, MAP1LC3B, ARPC5, XCL1, CST7, DAZAP2,
C5AR1, HDDC2, MAF, MMD, CHAC1, RGS10, IFITM1, GBA3, ABCG2, CDCA4, HOXB7, BUB3, GHITM, CD74, ALCAM, HSP90AA1, ATP1B3, CITED2, CLDN1, TESC, ENPP4, PWP1, SGMS1, CGGBP1, ADRB2,
CCDC6, GMPR, PLEKHA1, CYP3A5, STN1, LEF1, MAN1A1, INPP5F, S100A10, SIRAL2, ADGRG2, TIAL1, CA12, GLRX3, SYT1, PPBP, DLK1, EIF2S3, TPPP3, ARL6IP5, SLC5A6, ABLIM1, DSP, ATF3, ZNF277,
TLR4, ALDH1A2, ASRGL1, LXN, TMPRSS2, PGGHG, PLAT, CCNB1IP1, DAXX, RAB8B, ELL2, RNASET2, RMDN1, MICB, PDCD10, AQP3, CD59, SFN, CD58, TRIM8, GLUD2, SHOC2, IL1R1, NEDD9, EMX2,
COMMD8, TSPAN8, IFI27, CXCL8, ACTR2, THBS1, ADIRF, MCOLN1, LAD1, DKK4, TXN, PRDX3, CXCL3, BCL2A1, GLIPR1, CD3D, GSTO1, HPRT1, IKZF5, P4HA1, TACC1, SLC25A46, TM4SF1, PSAT1, CD8A,
NFIL3, PLIN2, OSTF1, ANPEP, LCP1, GATA3, CCN1, GOLT1B, COX15, NAV3, DMAC2L, BAG2, LGALS3, RAB11FIP2, HDGFL3, BCAT1, PTGDS, LPAR1, ATP2B1, CXCL5, WSB2, TREM1, GPR137B, TNFAIP3, MME,
TMEM14B, NMD3, PTX3, FABP5, PGAM1, FAR2, HSPA2, SELENOP, PGAP3, TRAM1, INHBA, IFNGR1, PRKCQ, MXI1, SLK, ACSL5, MAL, LCK, CAST, ABCB1, AMIGO2, PERP, OGA, F2RL1, LBH,
PTP4A1, TFDP2, ADAT1, CYTIP, LPXN, ZDHHC6, MS4A1, EIF3A, PDLIM1, RAI14, ASNS, TGIF1, RCAN1, PLEK2, BAG3, PDZD8, DNMBP, SLC1A1, ARL3, CST1, TPD52L1, XPNPEP1, ARPC1B, ODC1, ANO10,
DDX50, FGF9, ALOX5AP, KLF6, CLIC1, RAB31, ITPR3, SERPINA5, ZBTB18, GNG12, CTBS, INPP5A, SCGB1D2, DUSP5, ALAS2, PAMR1, CD69, RELB, WIF1, TFPI2, PECR, CASP7, MMP1, AZIN1, TYRP1,
DUSP10, MKNK1, PDCD4, FKBP11, GRB7, LRRFIP1, TNFRSF11B, NPM3, SERPINB2, PPA1, TSPAN7, MRPS16, ACP1, ERAP2, CHUK, SLC39A8, PSAP, GPNMB, CEMIP, SLC47A1, ATP2B4, DPEP1
